Organism: Homo sapiens
Source: Harmonizome dataset Tahoe Therapeutics Tahoe 100M Perturbation Atlas
Set type: drug perturbation
Association: gene-drug perturbation associations by differential expression of gene following drug perturbation
Measurement: gene expression by RNA-seq

Increased expression (100):
- LMO7 (LIM domain 7)
- SPTBN1 (spectrin beta, non-erythrocytic 1)
- DSCAM (DS cell adhesion molecule)
- LRCH1 (leucine rich repeats and calponin homology domain containing 1)
- MYH9 (myosin heavy chain 9)
- ITGA6 (integrin subunit alpha 6)
- SMAD3 (SMAD family member 3)
- CANX (calnexin)
- SLC12A2 (solute carrier family 12 member 2)
- STK24 (serine/threonine kinase 24)
- APP (amyloid beta precursor protein)
- IFNGR1 (interferon gamma receptor 1)
- SHB (SH2 domain containing adaptor protein B)
- ADAR (adenosine deaminase RNA specific)
- LDHA (lactate dehydrogenase A)
- B4GALT5 (beta-1,4-galactosyltransferase 5)
- ATP11A (ATPase phospholipid transporting 11A)
- SRRM2 (serine/arginine repetitive matrix 2)
- EPHB2 (EPH receptor B2)
- MAN1A1 (mannosidase alpha class 1A member 1)
- SPATA13 (spermatogenesis associated 13)
- ITGA2 (integrin subunit alpha 2)
- SIPA1L2 (signal induced proliferation associated 1 like 2)
- PHF3 (PHD finger protein 3)
- FAT1 (FAT atypical cadherin 1)
- MCL1 (MCL1 apoptosis regulator, BCL2 family member)
- ANXA2 (annexin A2)
- KRT18 (keratin 18)
- EZR (ezrin)
- SDC4 (syndecan 4)
- C6orf132 (chromosome 6 open reading frame 132)
- MLPH (melanophilin)
- HNRNPU (heterogeneous nuclear ribonucleoprotein U)
- PPP1R15A (protein phosphatase 1 regulatory subunit 15A)
- PADI1 (peptidyl arginine deiminase 1)
- HSP90B1 (heat shock protein 90 beta family member 1)
- NCOR2 (nuclear receptor corepressor 2)
- TSC22D1 (TSC22 domain family member 1)
- MUC13 (mucin 13, cell surface associated)
- MYO1E (myosin IE)
- PRSS3 (serine protease 3)
- COPA (coat protein complex I subunit alpha)
- SPRED1 (sprouty related EVH1 domain containing 1)
- MPRIP (myosin phosphatase Rho interacting protein)
- HDLBP (high density lipoprotein binding protein)
- RNF43 (ring finger protein 43)
- TC2N (tandem C2 domains, nuclear)
- SEPTIN9 (septin 9)
- TPM3 (tropomyosin 3)
- SLK (STE20 like kinase)
- ELF3 (E74 like ETS transcription factor 3)
- BCL2L1 (BCL2 like 1)
- YAP1 (Yes1 associated transcriptional regulator)
- HUWE1 (HECT, UBA and WWE domain containing E3 ubiquitin protein ligase 1)
- DUSP16 (dual specificity phosphatase 16)
- HSP90AB1 (heat shock protein 90 alpha family class B member 1)
- MAP4K4 (mitogen-activated protein kinase kinase kinase kinase 4)
- CTSB (cathepsin B)
- CHD1 (chromodomain helicase DNA binding protein 1)
- EIF3A (eukaryotic translation initiation factor 3 subunit A)
- NCKAP5 (NCK associated protein 5)
- LCN2 (lipocalin 2)
- TCF7L2 (transcription factor 7 like 2)
- APLP2 (amyloid beta precursor like protein 2)
- RPL3 (ribosomal protein L3)
- VPS37B (VPS37B subunit of ESCRT-I)
- DSPP (dentin sialophosphoprotein)
- PARP4 (poly(ADP-ribose) polymerase family member 4)
- CTNND1 (catenin delta 1)
- CDHR2 (cadherin related family member 2)
- GOLGA3 (golgin A3)
- DDX17 (DEAD-box helicase 17)
- ARHGEF10L (Rho guanine nucleotide exchange factor 10 like)
- MACF1 (microtubule actin crosslinking factor 1)
- ITGA3 (integrin subunit alpha 3)
- SUPT6H (SPT6 homolog, histone chaperone and transcription elongation factor)
- ANXA11 (annexin A11)
- OARD1 (O-acyl-ADP-ribose deacylase 1)
- MAP3K5 (mitogen-activated protein kinase kinase kinase 5)
- RBM33 (RNA binding motif protein 33)
- SPTAN1 (spectrin alpha, non-erythrocytic 1)
- ARHGEF12 (Rho guanine nucleotide exchange factor 12)
- BICRAL (BICRA like chromatin remodeling complex associated protein)
- MYO10 (myosin X)
- GPRC5A (G protein-coupled receptor class C group 5 member A)
- ERRFI1 (ERBB receptor feedback inhibitor 1)
- ACTN4 (actinin alpha 4)
- RUNX1 (RUNX family transcription factor 1)
- CDK5RAP3 (CDK5 regulatory subunit associated protein 3)
- AKAP13 (A-kinase anchoring protein 13)
- YBX3 (Y-box binding protein 3)
- IQGAP1 (IQ motif containing GTPase activating protein 1)
- SFTPA2 (surfactant protein A2)
- ABHD2 (abhydrolase domain containing 2, acylglycerol lipase)
- TMTC2 (transmembrane O-mannosyltransferase targeting cadherins 2)
- SOD2 (superoxide dismutase 2)
- SEMA4B (semaphorin 4B)
- SMYD3 (SET and MYND domain containing 3)
- CTBP2 (C-terminal binding protein 2)
- ATP10B (ATPase phospholipid transporting 10B (putative))

Decreased expression (100):
NPSR1, GMDS, FNDC3B, ZMYND8, INTS6, PRKCA, STAT1, NDRG1, HCN1, EPSTI1, XAF1, STS, LYZ, PLSCR2, EGLN3, EGR1, NT5C3A, IGFBP3, SP100, GBE1, BTBD9, AGAP1, MAML2, ARHGEF38, PCCA,
RAB7A, RIGI, PLSCR1, ZBTB20, ERBIN, MUC20, VCL, CSTPP1, VMP1, CYP3A5, DDX60L, MBNL2, TPT1, TSHZ2, ZKSCAN1, TRIO, TXNIP, RBCK1, H1-0, SSH2, PATJ, RAD51B, GCLC, DDX60, ARHGAP26,
OAS2, RSAD2, GAPDH, DDIT3, CCDC146, POF1B, TMSB10, ZSWIM6, FNDC3A, PTMA, RNF213, BABAM2, APOL1, MT2A, AP3B1, SQSTM1, SAMD9L, PLA2G2A, SCD, PCED1B, CMIP, FBXO39, SLC38A1, ESRP1, CSTB,
NAALADL2, B3GALT5, DYNC2I1, WSB1, VOPP1, GRIN2B, P4HB, ZFP36L1, HLA-B, PTGR1, UBE2R2, FTL, VDAC1, ANKHD1, CTSD, NUCKS1, SPIDR, SCARB1, AREG, DGKH, NEDD9, FHIT, DSCAML1, CPEB4, JAK1

Set: Artesunate_COLO 205
Artesunate perturbation in COLO 205 cell line (Tahoe Therapeutics)
